Organism: Homo sapiens
Source: CM4AI KOLF21J CRISPRi Gene Perturbation Atlas, Harmonizome

Up-regulated genes (245):
COX6A1 RSPO3 LRTM3 MYH15 DEPP1 IL5RA UBQLN3 ANKS4B TMEM271 CKM NIPAL4 NRIP2 PTPN23 RPS18 FIMP1 CLMB NRN1 RPL27A LHX2 ROR2 SLC5A12 PIWIL3 MAGED4 SLC25A18 C1orf94
LY6K DOHH MS4A4E ZC2HC1B CYSLTR1 SPATA22 TMEM229A KHDC3L CD3G GRPEL1 HMGCLL1 RPL34 L1CAM MYZAP ANP32E ADRA1B MOV10L1 MAEL TAS2R13 CERS2 B9D1 HAO2 CYBB TSSK1B ANKRD40
HNF1B ZNF474 HIC1 CIROP NTHL1 B3GNT8 TTLL2 CPLX3 GLB1L SOAT2 TNFSF4 PHF23 DOK2 NEUROD1 PITX2 SYT9 GBA3 NFE2L1 DDRGK1 APLNR PRICKLE4 SPNS2 COTL1 C6orf118 EMCN
LDLRAD1 H3C3 TRIM15 SLC22A8 CFAP47 STOML1 CPO CLEC4D PKD2L1 PSAT1 GBP6 XAF1 CXCR6 DNAAF6 CREB3L3 LAG3 DXO RPS8 BOC RBM44 AHSG CA1 SHOX SLC22A11 ADGRG1
TMPRSS7 DLL4 ACSBG2 SYP SPATA31G1 RDH8 SLC5A7 CELA1 PLA2R1 MGAM2 SLC2A2 CXorf58 SBSN XKR3 TARP SLC25A12 REL BTBD16 STYXL2 NWD2 SLC12A7 CXCL1 NAP1L4 EFTUD2 OR4F17
CLEC18A SCIMP AKNAD1 SAMD4A CTSH TRPM1 CELA3B NUDT18 MEIKIN OR7C1 GMFG OAZ3 TTC24 CCDC70 CHMP1A KIAA1586 MUCL3 C1QTNF9 PLAAT2 PAX5 CYP4A22 SNRPD1 NDUFA13 NPAS4 COLEC10
CBLN3 CD53 GOT2 OIT3 CLEC4A TTLL8 FKBP15 SNRPB C1orf105 DRD2 DLST CD3E GYPB PIWIL1 MYMK PLA2G5 IRGM TMEM59L GOLGA6L10 CAMTA1 VWC2L SLITRK1 FOXF2 POU1F1 NXPE1
ANXA2R FAM181A SCGB3A2 KLHL1 OTOP3 CSNK1D PRH2 PITX3 GABRQ TYRP1 GBP3 LCN12 LCNL1 DLX3 KLF2 TMEM91 GGN HNRNPH1 TRPV3 GALR3 GID4 SLC9C2 MR1 KLK6 ZNF726
CSNK2A3 ZNF852 OR6C75 MPP4 APOH MRPL52 KLB MPL HOPX PIK3C2B CAGE1 CSTA NAT16 S100G C22orf42 FOSB POU4F1 OSR2 LPO C2orf78 TUBGCP2 CCER2 RHAG PLA2G4E LIN9
ADAT3 STMND1 GSTA3 GMCL2 FAM151A PACSIN1 ABHD2 MUC13 TSPAN32 SLC5A2 S100A3 TDRD9 C19orf67 MAB21L1 ZNF320 GASK1B PGA5 SDR9C7 ARL5C USP36

Silenced gene: ZBTB6
